Organism: Homo sapiens
Source: CM4AI KOLF21J CRISPRi Gene Perturbation Atlas, Harmonizome

Up-regulated genes (228):
GLT1D1, SLC26A7, SLC45A2, SCGB3A1, GRAP, TOMM70, FSCN2, PXT1, ZC3H11C, FOXE3, ABCA4, AGTR1, TSPAN8, LAX1, PLA2G4D, CFAP53, TLR7, PLG, OR56B4, NANOS2, CD300E, ZDHHC1, GBP4, TAS2R13, PPBP,
S100A2, CCDC182, TNFRSF14, SYSRN, MROH6, LY6K, PRAP1, FOXN4, SLC24A3, LOC124904942, UMOD, CST11, PRDX1, GNL1, TOM1L2, IL2RA, CD5, NUDT18, TDRD10, MYH1, TSPAN16, ERICH6B, CRYBA1, C8orf89, CTXN2,
CXXC5, OR52N5, TP53I13, CCT2, GABRR2, GARIN1A, ARHGEF33, CHRNB3, SLC39A4, PCDHAC1, PGA4, OVOL3, GHRH, TRIM50, TBX22, ADAM29, APLNR, METTL8, CYP3A43, CCDC116, RGSL1, ZNF511, POU4F1, RNASE1, PSMA2,
CYP2A6, LAPTM4B, PDYN, KCNH3, RGPD3, PNPLA7, SLC28A1, ADGB, OR2A12, CCL28, WFDC1, MIGA1, LIN9, MYH15, IGFBP7, TMEM71, CFI, SRSF8, CDH10, CALHM3, LRRC10B, SP140, MEI1, RHEX, PTPA,
TCAP, THRSP, ODC1, RNASE4, TCN1, SPAM1, IRX5, CCDC187, FGFBP1, NPAP1, THTPA, CREBBP, SRSF7, CRTAP, DRC1, PHYHIPL, ANKRD63, NGB, HORMAD2, GABPA, TFPT, ERVFRD-1, SPMIP3, ASIC4, AIF1,
SMIM28, LRRC73, LPAR5, ANO3, AQP4, ADRA1A, PTH, ITIH4, EIF2AK3, SPINK13, FASTKD4, TMEM121B, CAND1, PCDHGA9, TOMT, LIMA1, CSAG2, ENTREP2, EXOC3L4, PCDHB11, KYNU, USO1, CFAP206, FAM151A, IP6K3,
C11orf42, GSAP, CD33, MAB21L4, BEND5, PCDHB1, ETV2, DLL4, WNT8B, RNF39, LRRC61, OR4D9, ALDH1B1, B3GNT9, DDX4, MTNR1B, SOAT2, ENTPD8, GZMA, H3C13, PPP3R2, SPRR2G, OLIG1, WASHC5, NCAPD2,
LRIT3, GRAMD1A, KRT222, POTEF, MYMX, SI, GPSM3, SPATA9, C3orf22, EREG, RAB23, EPC1, HSBP1L1, NUTM2D, KCNK15, CYP4F12, CNGB1, OOSP1, REN, SLC5A9, CIB4, SIGLEC9, COPB1, FXYD3, ICAM5,
SLC16A11, KLHL14, UBQLN2, CHAD, CDK2AP1, IL5RA, HCRTR1, SERPINB3, UBXN10, SEPTIN14, ARPC5, ASCC1, H4C3, ARHGAP20, PLP1, KCND3, LAMP3, PLEKHG7, CEACAM20, ZNF397, GLRB, FAM177A1, NOTUM, TEX11, DKK1,
SF3B6, BCL2L15, PAX2

Silenced gene: BOLA3
